BRD-U41416256_THZ-2-98-01_A549_24_h_0.04_um
Homo sapiens, Harmonizome dataset LINCS L1000 CMAP Signatures of Differentially Expressed Genes for Small Molecules

Set type: small molecule perturbation
Association: gene-small molecule associations by differential expression of gene following small molecule perturbation
Measurement: gene expression by L1000 assay

Increased expression (51):
1060P11.3, ACTA2, ACTG2, AMIGO2, C7, CD44, CDH3, CFD, CNN1, CNOT4, CPM, CX3CL1, DCLK1, FRZB, GREM1, ID4, IGFBP2, KHDRBS3, KRT14, LMO3, MCAM, MGP, MMP7, MSN, MYH11,
MYLK, NEDD9, NES, NPY, NTRK2, OLFM4, PDLIM5, PLK1, PLN, PMP22, RBM34, RGS5, RIMS3, SFRP1, SLC7A7, SORBS2, SYNM, TAGLN, TCF4, TGFBI, TLE4, TRIM2, UGDH, VCAN, VPREB3,
WSB1

Decreased expression (31):
GPR137B, CLU, IL1RN, CLIC3, IFIT1, TENT5A, TOB1, S100P, SELL, AKR1C3, BEX3, ACP6, MAPK13, DKK1, HBB, TFF1, DUSP2, RAB4A, HSPA1A, PPBP, PRSS21, NBPF10, ADGRG6, DCN, FST,
IFI27, HAL, GSTM3, VNN1, ALDH6A1, PPIF
